Pyridoxine (hydrochloride)_SW 900
Homo sapiens, Harmonizome dataset Tahoe Therapeutics Tahoe 100M Perturbation Atlas

Pyridoxine (hydrochloride) perturbation in SW 900 cell line (Tahoe Therapeutics)

Set type: drug perturbation
Association: gene-drug perturbation associations by differential expression of gene following drug perturbation
Measurement: gene expression by RNA-seq

Increased expression (100):
- ASPH (aspartate beta-hydroxylase)
- ITGA2 (integrin subunit alpha 2)
- CD55 (CD55 molecule (Cromer blood group))
- FLNA (filamin A)
- FN1 (fibronectin 1)
- CRIM1 (cysteine rich transmembrane BMP regulator 1)
- SVIL (supervillin)
- SRRM2 (serine/arginine repetitive matrix 2)
- RNF213 (ring finger protein 213)
- WWTR1 (WW domain containing transcription regulator 1)
- AHNAK2 (AHNAK nucleoprotein 2)
- EMP1 (epithelial membrane protein 1)
- PDE4D (phosphodiesterase 4D)
- TNFRSF21 (TNF receptor superfamily member 21)
- ELL2 (elongation factor for RNA polymerase II 2)
- AHR (aryl hydrocarbon receptor)
- PLEC (plectin)
- GPCPD1 (glycerophosphocholine phosphodiesterase 1)
- SPTBN1 (spectrin beta, non-erythrocytic 1)
- CAPN2 (calpain 2)
- LTBP1 (latent transforming growth factor beta binding protein 1)
- DNMBP (dynamin binding protein)
- EZR (ezrin)
- PHC2 (polyhomeotic homolog 2)
- CAB39 (calcium binding protein 39)
- ANKRD28 (ankyrin repeat domain 28)
- THBS1 (thrombospondin 1)
- ATP2B1 (ATPase plasma membrane Ca2+ transporting 1)
- DCBLD2 (discoidin, CUB and LCCL domain containing 2)
- FAT1 (FAT atypical cadherin 1)
- HSPA8 (heat shock protein family A (Hsp70) member 8)
- MYH9 (myosin heavy chain 9)
- CDH11 (cadherin 11)
- ANKRD36C (ankyrin repeat domain 36C)
- SPATS2L (spermatogenesis associated serine rich 2 like)
- IGFBP3 (insulin like growth factor binding protein 3)
- PLOD2 (procollagen-lysine,2-oxoglutarate 5-dioxygenase 2)
- PLCB1 (phospholipase C beta 1)
- ATP2B4 (ATPase plasma membrane Ca2+ transporting 4)
- SIRT1 (sirtuin 1)
- DST (dystonin)
- NALF1 (NALCN channel auxiliary factor 1)
- RFX2 (regulatory factor X2)
- LAMA4 (laminin subunit alpha 4)
- TGFBR2 (transforming growth factor beta receptor 2)
- GALNT2 (polypeptide N-acetylgalactosaminyltransferase 2)
- VCAN (versican)
- CPEB2 (cytoplasmic polyadenylation element binding protein 2)
- NT5E (5'-nucleotidase ecto)
- LAMB1 (laminin subunit beta 1)
- MAPKAPK2 (MAPK activated protein kinase 2)
- STAT1 (signal transducer and activator of transcription 1)
- LAMC1 (laminin subunit gamma 1)
- IL6ST (interleukin 6 cytokine family signal transducer)
- NR3C1 (nuclear receptor subfamily 3 group C member 1)
- STK17B (serine/threonine kinase 17b)
- ANKH (ANKH inorganic pyrophosphate transport regulator)
- DUSP10 (dual specificity phosphatase 10)
- RSAD2 (radical S-adenosyl methionine domain containing 2)
- AGPAT4 (1-acylglycerol-3-phosphate O-acyltransferase 4)
- RDH10 (retinol dehydrogenase 10)
- DDX60L (DExD/H-box 60 like)
- JAG1 (jagged canonical Notch ligand 1)
- CD44 (CD44 molecule (IN blood group))
- PELI1 (pellino E3 ubiquitin protein ligase 1)
- IMMP2L (inner mitochondrial membrane peptidase subunit 2)
- MCTP2 (multiple C2 and transmembrane domain containing 2)
- EREG (epiregulin)
- CDC42BPA (CDC42 binding protein kinase alpha)
- SPRED2 (sprouty related EVH1 domain containing 2)
- CNIH3 (cornichon family AMPA receptor auxiliary protein 3)
- ANTXR2 (ANTXR cell adhesion molecule 2)
- PER2 (period circadian regulator 2)
- FLRT2 (fibronectin leucine rich transmembrane protein 2)
- PPP1R15A (protein phosphatase 1 regulatory subunit 15A)
- SAMD9 (sterile alpha motif domain containing 9)
- UBC (ubiquitin C)
- ADGRG6 (adhesion G protein-coupled receptor G6)
- HPS3 (HPS3 biogenesis of lysosomal organelles complex 2 subunit 1)
- SLIT2 (slit guidance ligand 2)
- ARRDC3 (arrestin domain containing 3)
- AREG (amphiregulin)
- IL6R (interleukin 6 receptor)
- RAB27B (RAB27B, member RAS oncogene family)
- PLEKHH2 (pleckstrin homology, MyTH4 and FERM domain containing H2)
- GOLM1 (golgi membrane protein 1)
- MX1 (MX dynamin like GTPase 1)
- KIAA1217 (KIAA1217)
- ITGA6 (integrin subunit alpha 6)
- PCDH7 (protocadherin 7)
- PLPP3 (phospholipid phosphatase 3)
- ATF3 (activating transcription factor 3)
- MAP3K5 (mitogen-activated protein kinase kinase kinase 5)
- OGT (O-linked N-acetylglucosamine (GlcNAc) transferase)
- DUSP5 (dual specificity phosphatase 5)
- ETS2 (ETS proto-oncogene 2, transcription factor)
- AFF1 (ALF transcription elongation factor 1)
- IFI44L (interferon induced protein 44 like)
- CAMK1D (calcium/calmodulin dependent protein kinase ID)
- SLK (STE20 like kinase)

Decreased expression (100):
PTGS2, CYP1B1, NRG1, PTMA, TMSB10, SQSTM1, IFI27, P4HB, HSP90B1, FTH1, GBE1, CXCL8, TRIO, HLA-B, S100A6, ARID4B, RBPJ, FTL, TMEM165, ZFP36L1, HSPA5, FNDC3B, ITGA1, EXT1, CANX,
MRPS6, VCL, GLIS3, TMSB4X, HMGA2, SCD, B2M, PRRC2C, SOX4, PLIN2, EFNA5, NDRG1, PKM, VIM, LOC102724023, HMGA1, GNAS, ACBD3, RPL35A, HSP90AA1, RABGEF1, ASH1L, UBE2K, TPT1, COPA,
RAB1A, SEC31A, GOLGA4, RAI14, BIRC6, CADM1, MT2A, ERO1A, PABPC1, FAM20C, HLA-A, NUCKS1, LY6E, RPS21, WSB1, RBM39, AGAP1, CALU, BASP1, PHLDA1, SLC5A3, ABCA1, RAB7A, PLEKHA5, NAP1L1,
AEBP2, SETD5, GRB10, SERPINE2, UBXN4, EPS8, KDM5B, RAB2A, ZMYND8, RPL26, TPI1, CTSD, HDLBP, ARIH1, NAMPT, SOD2, RTN4, RPL31, SYT1, RICTOR, FBXW11, RPS24, RPS6, ETNK1, EGR1
